# BRD-K88964321

Organism: Homo sapiens
Source: Harmonizome dataset LINCS L1000 CMAP Chemical Perturbation Consensus Signatures
Set type: small molecule perturbation
Association: gene-small molecule associations by differential expression of gene following small molecule perturbation
Measurement: gene expression by L1000 assay

Increased expression (274):
MAPK13 CCL2 TBXA2R LAMA3 TRH DUSP14 DENND2D ITGA9 LAMA2 CD248 EBF2 FILIP1L WNT11 DRAM1 C7 INO80D SHB TNFSF14 TBC1D2B RNF24 MATN1 TAAR5 MFAP4 WBP4 MUC1
ANGPTL2 TUBA3D DDX52 TNIP2 SLC38A7 ST3GAL1 TBX4 SRPRA GRAP2 ARAF ADRA2C KCNK10 TNS1 NGFR SRSF4 NCALD AIPL1 ZBED2 ITPKC ANKRD53 CSPG4 IL36RN AOC3 TEX28 SLC6A4
PTDSS1 IL21R ALOXE3 SLC2A1 AGER ACSL5 AVPR1A SELENBP1 SLC19A3 LRRC32 RUNX1 CSF3 TXK AATF SIRT2 HARS1 PCYOX1 SEMA3G FBLN5 HSPB8 CLN8 NDNF DAB2 HEG1 GMPS
LRRC36 ITIH5 SPAG7 CHST3 ZBTB44 PPT2 CXCR4 TAS2R13 LAMA4 BDKRB1 CHRDL1 MAP1LC3C SH3PXD2A USP14 VWA1 SLC1A5 PLAGL2 GP5 PRF1 KRT9 LAMC3 ABCA8 WRNIP1 CETP CDC25B
GALNT6 ESYT1 FGF20 GPR4 ECH1 FGF3 GRM4 DHRS3 RPS6KA1 DNAH2 CFB TRAPPC14 PTK7 ILRUN GFOD1 ELAC2 TAPBP OLFML1 SOCS3 ASXL1 NYX PLLP FBLN2 FABP3 STX18
CFTR RNF125 TNXB AKT1 LAMP1 SCN11A SCN9A CH25H PCSK5 SEMA6B TIE1 ANK1 SMCP CCL22 PSMD7 HTATSF1 ATP6AP1 ICMT SFTPA2 SVEP1 INSL3 SLC34A2 AQP5 SLCO3A1 CELP
KCTD17 DCSTAMP PDHA2 EBI3 EPS8 CDK12 KCNK3 SERPINB13 STAT3 OR3A2 KLRK1 CLEC1B SDHAP1 NECTIN2 PTGIR CRYBA4 QPRT SYNPO PYHIN1 PKD1L1-AS1 REM1 MROH7 ACHE SLC6A2 EIF5B
LGALS3BP SDF2 GP2 IL36G SCNN1A DIRAS3 AMHR2 S1PR5 AIFM1 DEFB4A EVA1B EPB42 KIAA0040 AKIRIN1 NUP88 TEX13B OR1G1 AMMECR1 LGALS13 LIMS3 VPS4A GARRE1 PCOLCE CUTA SPRY4
EDAR PRAMEF12 TMEM53 ADAMTSL2 BCL9 CRYGB FCN3 GPR153 SYNE3 ALDH1A3 SLIT2 GML CNR2 TGM1 PPP1R13B FBLN1 ZNF536 NEUROG3 LAMB2 FYN MARK3 KLK11 KCNK2 SERPING1 MMP10
FRMPD1 SDHA BMP15 GALNT2 PHACTR4 VSTM4 TPSAB1 CX3CL1 F2RL3 ABHD14A PIWIL2 EPO TMBIM6 SEC24C NTRK1 RAB8A NAA10 GATAD2A IRF1 HOXD1 RAMP3 TP53BP1 AVIL TMUB2 LILRB5
HFE LIMA1 PCBD1 ABCF1 WHRN AAAS SV2C WNK1 SLC22A13 HLA-C CHD2 HIF1AN FAXDC2 SYNRG ZCCHC24 MGLL LAMC2 OLAH MFAP2 PDZD7 EFNB1 DDX21 TRPC6 SART3

Decreased expression (226):
RPS4X, PDS5B, CPVL, SV2B, PMEL, EVI2A, WRN, CREB1, PTEN, CYB5R4, DCT, TBC1D1, SLC45A2, SERHL2, CASD1, CSTA, NAXD, PTMA, PUM2, GABRB1, PIK3C2G, RRAGA, RPS27A, ZNF33B, ERBB4,
LYPD3, AKR1B10, CCNB1IP1, MS4A6A, CD14, ACTR3B, EAF2, RWDD3, KYNU, DUS4L, TTC33, ETS2, PRCP, NEK4, PEX1, PPP3CA, PRELID3B, MLLT10, ALDH1L1, PPP4R3B, SLC7A7, CBR1, ZNF334, SELL, UBXN2B,
SPANXD, TYR, PRPF18, RAD52, PMPCB, SMAD5, JAK2, AP1AR, MAFB, ZBTB14, NDUFS1, ADCY2, SCN2A, TRIP4, SMAD4, NIPBL, BCKDHB, FZD3, NUDT11, ARHGEF9, CAAP1, MAPK6, GSTM2, MFF, H3C1,
MTPAP, CSNK1A1, LIG4, BMI1, FZD7, AIF1, PCLO, SPG21, CBFA2T2, HRK, OGFRL1, MOK, IMMT, KDM5B, CTBS, SLC12A5, RPS3A, FAM184A, GABRA1, MLANA, IBTK, ZBED4, NAMPT, LY86, ZNF253,
NELL1, GMDS, GSTM1, DCK, EIF4E2, NCF2, CD86, NDUFA5, IDE, LRIF1, SLC41A3, GLIPR1, LGALS2, MERTK, TRPC1, VPS13A, ST3GAL5, PIK3R1, CLDN8, HSP90B2P, MAN1A2, ACTR2, PCNP, ZNF292, MTMR11,
POLI, KCNN2, SLC16A6, GABPA, CROT, KIF5C, MARCHF7, PRDM13, TSPYL4, ICE2, PRKG2, ELOVL2, SSB, CSF2RA, ZNF85, SEPHS1, SRF, NXF2, EYA2, NR3C2, ADGRE1, CA14, CD1D, EIPR1, ST3GAL6,
GABRA5, ZNF43, UBE2V2, ICOS, ARIH2, ADSS2, NAP1L2, ROPN1B, GPR37, ITGB5, SLC30A9, OPRK1, ANKRD36, PGGT1B, SERPINB8, EHF, INA, RPS13, CAPG, UGGT2, ZNF37BP, RXRA, TREM1, GLUD1, ESRRG,
PICALM, LST1, AKR1B1, CAPN10, ANKRD26, TRDMT1, PALLD, EDEM3, FOXC1, DIO2, SYCP2, CCNT2, RPL12, GAPDH, GTF3C3, CTNNBIP1, HSP90AA1, NCOA4, ATP4B, DCLK1, ZNF280D, SLC37A4, ZNF277, HDAC2, TRMT13,
XRCC4, SIPA1L3, RPS27, NXN, CCP110, MYO5A, CCT4, SS18L2, TMCO6, ZBTB25, DECR2, TTLL4, ALX1, NRTN, DIP2C, THUMPD1, PCF11, GNL3, LRRC8D, VANGL1, CLEC4A, RBM47, TBC1D9, HIKESHI, ESD,
POLR2G
